Organism: Homo sapiens
Source: Harmonizome dataset LINCS L1000 CMAP Signatures of Differentially Expressed Genes for Small Molecules
Set type: small molecule perturbation
Association: gene-small molecule associations by differential expression of gene following small molecule perturbation
Measurement: gene expression by L1000 assay

Increased expression (64):
1060P11.3, ACAT2, ADH1B, ADM, AKR1C1, ALDH6A1, AQP1, ASNS, ASPN, ATF3, BTG2, CDKN1A, CES1, CFD, CYP4B1, CYP51A1, DDIT4, DENND5A, DST, EGR1, ERBB4, FADS1, FDFT1, FHL1, GADD45A,
GADD45B, GATA3, GRIA2, HBB, HMGCS1, HSPA6, IER3, INHBA, INSIG1, KLF9, KRT14, KRT17, LDLR, LGALS1, LSS, MAFF, MSMO1, NIBAN1, NPC1, NQO1, PCK1, PEA15, PER1, PTN, RB1CC1,
RCBTB2, SLC38A2, SLC7A11, SQLE, SYNE3, TACSTD2, THBS1, THBS2, TIMP3, TNNT1, TSC22D3, VEGFA, ZBTB16, ZFP36

Decreased expression (71):
- SLIRP (SRA stem-loop interacting RNA binding protein)
- CXCL1 (C-X-C motif chemokine ligand 1)
- ENDOD1 (endonuclease domain containing 1)
- EFEMP1 (EGF-like fibulin extracellular matrix protein 1)
- JPT1 (Jupiter microtubule associated homolog 1)
- KAZN (kazrin, periplakin interacting protein)
- PSMB8 (proteasome 20S subunit beta 8)
- CD320 (CD320 molecule)
- MGST2 (microsomal glutathione S-transferase 2)
- FUS (FUS DNA/RNA binding protein)
- MYCBP (MYC binding protein)
- PRSS23 (serine protease 23)
- TMX1 (thioredoxin related transmembrane protein 1)
- TM4SF1 (transmembrane 4 L six family member 1)
- TSPAN8 (tetraspanin 8)
- MRPS2 (mitochondrial ribosomal protein S2)
- TMEM109 (transmembrane protein 109)
- MRPL20 (mitochondrial ribosomal protein L20)
- CD47 (CD47 molecule)
- TUBB4B (tubulin beta 4B class IVb)
- FABP5 (fatty acid binding protein 5)
- CDH17 (cadherin 17)
- DYNLL1 (dynein light chain LC8-type 1)
- MLEC (malectin)
- STOM (stomatin)
- B3GNT1
- NPY (neuropeptide Y)
- CCL8 (C-C motif chemokine ligand 8)
- ATP1B1 (ATPase Na+/K+ transporting subunit beta 1)
- HLA-DQB1 (major histocompatibility complex, class II, DQ beta 1)
- G3BP1 (G3BP stress granule assembly factor 1)
- ATP1B3 (ATPase Na+/K+ transporting subunit beta 3)
- CDC20 (cell division cycle 20)
- MYC (MYC proto-oncogene, bHLH transcription factor)
- POP5 (POP5 ribonuclease P/MRP subunit)
- EDF1 (endothelial differentiation related factor 1)
- CDC25A (cell division cycle 25A)
- DHRS11 (dehydrogenase/reductase 11)
- EFNB2 (ephrin B2)
- CANT1 (calcium activated nucleotidase 1)
- DCTD (dCMP deaminase)
- CD164 (CD164 molecule)
- CCL2 (C-C motif chemokine ligand 2)
- PROM1 (prominin 1)
- LGALS3BP (galectin 3 binding protein)
- HOXA10 (homeobox A10)
- BST2 (bone marrow stromal cell antigen 2)
- MRPL12 (mitochondrial ribosomal protein L12)
- ATP10B (ATPase phospholipid transporting 10B (putative))
- MCOLN1 (mucolipin TRP cation channel 1)
- CTSC (cathepsin C)
- PIP5K1B (phosphatidylinositol-4-phosphate 5-kinase type 1 beta)
- ICMT (isoprenylcysteine carboxyl methyltransferase)
- TCN1 (transcobalamin 1)
- IGFBP3 (insulin like growth factor binding protein 3)
- PRMT1 (protein arginine methyltransferase 1)
- TBC1D4 (TBC1 domain family member 4)
- UBE2S (ubiquitin conjugating enzyme E2 S)
- SPR (sepiapterin reductase)
- PTPRN2 (protein tyrosine phosphatase receptor type N2)
- TNFSF10 (TNF superfamily member 10)
- HSPA8 (heat shock protein family A (Hsp70) member 8)
- GLS (glutaminase)
- NDP (norrin cystine knot growth factor NDP)
- TGFBI (transforming growth factor beta induced)
- MAF (MAF bZIP transcription factor)
- PON2 (paraoxonase 2)
- RAD23B (RAD23 nucleotide excision repair protein B)
- MRPS16 (mitochondrial ribosomal protein S16)
- PDIA3 (protein disulfide isomerase family A member 3)
- SLC16A3 (solute carrier family 16 member 3)

Gene set: BRD-A19633847_PERHEXILINE MALEATE_SW948_6.0_h_10.0_um
